# LJP005 MDAMB231 3H-NVP-BEZ235-3.33

Organism: Homo sapiens
Source: Enrichr library LINCS L1000 Chem Pert
Set type: genes differentially expressed after treatment with a drug or compound
Resource: https://clue.io/

Up-regulated or higher (50):
KLF6, TMEM45A, TUSC3, FOXG1, MAFF, HERPUD1, PDGFD, SAT1, PLAUR, GPM6B, HOXB2, MDFIC, KLHL21, DLX2, GADD45A, HOXA5, SRPX, MYC, BHLHE40, ATF3, NR1D2, RIOK3, ABCA1, COL11A1, NEAT1,
PMP22, HBP1, DSP, NOTCH1, ID1, KCNN4, MBP, SH3BP4, CDKN1A, CTTN, GADD45B, ARL4C, LAMC2, HEY1, COL9A3, STX1A, CHMP1B, FLRT2, SCGB2A1, BNIP3L, COTL1, PPP1R15A, CCNA1, PMAIP1, SEMA3C

Down-regulated or lower (32):
- CLU (clusterin)
- RRS1 (regulator of ribosome synthesis 1)
- P2RX5 (purinergic receptor P2X 5)
- SMCO4 (single-pass membrane protein with coiled-coil domains 4)
- LAPTM4B (lysosomal protein transmembrane 4 beta)
- HTATIP2 (HIV-1 Tat interactive protein 2)
- AQP3 (aquaporin 3 (Gill blood group))
- RRP1B (ribosomal RNA processing 1B)
- MYO1B (myosin IB)
- NETO2 (neuropilin and tolloid like 2)
- CDC25A (cell division cycle 25A)
- PPP1R3C (protein phosphatase 1 regulatory subunit 3C)
- SNAP25 (synaptosome associated protein 25)
- PPP2R3C (protein phosphatase 2 regulatory subunit B''gamma)
- CEACAM6 (CEA cell adhesion molecule 6)
- ZYX (zyxin)
- MTARC1 (mitochondrial amidoxime reducing component 1)
- ADO (2-aminoethanethiol dioxygenase)
- ACTN1 (actinin alpha 1)
- DDX3Y (DEAD-box helicase 3 Y-linked)
- MLLT11 (MLLT11 transcription factor 7 cofactor)
- FUT4 (fucosyltransferase 4)
- RHOBTB3 (Rho related BTB domain containing 3)
- TFAP2B (transcription factor AP-2 beta)
- ARMCX6 (armadillo repeat containing X-linked 6)
- ABAT (4-aminobutyrate aminotransferase)
- NT5DC2 (5'-nucleotidase domain containing 2)
- PSPH (phosphoserine phosphatase)
- ITGAE (integrin subunit alpha E)
- PROM1 (prominin 1)
- CP (ceruloplasmin)
- ALDH3A1 (aldehyde dehydrogenase 3 family member A1)
